ENPP1
Homo sapiens, Harmonizome dataset CM4AI KOLF21J CRISPRi Gene Perturbation Atlas

ectonucleotide pyrophosphatase/phosphodiesterase 1. This gene is a member of the ecto-nucleotide pyrophosphatase/phosphodiesterase (ENPP) family. The encoded protein is a type II transmembrane glycoprotein comprising two identical disulfide-bonded subunits. This protein has broad specificity and cleaves a variety of substrates, including phosphodiester bonds of nucleotides and nucleotide sugars and pyrophosphate bonds of nucleotides and nucleotide sugars. This protein may function to hydrolyze nucleoside 5' triphosphates to their corresponding monophosphates and may also hydrolyze diadenosine polyphosphates. Mutations in this gene have been associated with 'idiopathic' infantile arterial calcification, ossification of the posterior longitudinal ligament of the spine (OPLL), and insulin resistance. [provided by RefSeq, Jul 2008] (NCBI Entrez Gene Database, 5167)

Set type: gene perturbation
Association: gene-gene perturbation associations by differential expression of gene A following perturbation of gene B
Measurement: gene expression by RNA-seq

Increased expression (281):
INHBC, SKOR1, QRFPR, OR2AG1, CCL5, ZNF560, PAX5, FAM156B, CEP295NL, TUBB8, ADH1A, TNFSF10, SLC39A5, CABS1, AFM, SLC6A3, CARD18, SCGN, KNG1, PLIN1, TEX13B, DNASE1L2, PGBDF, CNTNAP4, NCF1,
HYAL4, AZGP1, GFI1, POSTN, LGALS4, MYO1A, PRDM8, FAM9B, ZNF804B, PMCH, FGF9, PODN, SOST, RBP4, AMIGO3, PITX3, MMP28, MMP20, DRP2, HCST, MS4A14, MOGAT2, SLC28A3, OR6A2, CLEC5A,
CRIP1, TCP11, PNOC, NAA11, CRYGN, PITX2, OR9H1, KASH5, H1-6, SLC7A13, OTOF, MCHR2, AVPR1A, PROP1, SPEM1, DNAAF1, KRT86, SLC1A7, TMPRSS6, H2BC3, CHCT1, SAXO5, SPMIP9, TEKTL1, TEX53,
STRIT1, ZNF593OS, TMEM238L, SMIM35, SMIM31, UBE2L5, GARIN6, ODAPH, SPATA22, LY6H, ADGRG1, ING5, CYP3A4, TMEM235, MAG, MTNR1B, CCIN, ZNF436, ELAVL4, OR2A25, SLC22A11, KLHL35, HSPB6, RUNX3, GATA1,
DLK2, NPIPB7, FGFBP1, ABHD15, VCX3B, BARX2, TACR2, CLDN22, C1QL4, BARHL1, KLRF1, WEE2, ANKRD30B, TOPAZ1, TMEM132E, CH25H, APLNR, CERKL, THTPA, DPRX, FCRLA, COL9A2, LRCOL1, CABP5, MEIS1,
NR5A1, PDCD1, SCGB1A1, C11orf16, YWHAQ, CPZ, CLEC7A, TPSG1, SLC17A8, CRYBA4, PSKH2, HOPX, RGCC, SNX31, IFNL4, DNTT, SHISA8, DSC1, LRRC15, TRADD, LCN1, VWA7, ERICH6B, GML, WFDC8,
LY96, SULT2A1, CALR3, LMOD2, PGR, DRC7, RIPK3, PCDHAC2, HHIPL2, CARD11, GOLGA8J, SOX30, TEX29, TAS2R43, HLA-DMB, OPALIN, ADAM20, ADRA1B, TGM7, FRMPD1, MYOZ2, AMER2, IDI2, TMIGD3, PLCD4,
GPR50, RGS8, IRX4, CD27, IL17B, PLGLB2, LY6G6D, ART1, GLRX3, XIRP2, DAXX, RBMS3, CCL2, MT1X, ZNF711, CC2D1A, CFAP298, IFITM3, RIC3, CFAP100, IER2, HIBCH, ENOPH1, H3-3B, ATP6V1D,
GAPDH, FAT1, ANK1, RARRES2, CYP2E1, CPLX4, VN1R1, TIGD3, MIOS, TMEM165, PSMB2, EDF1, ORAI3, MAGT1, C6orf136, TBC1D7-LOC100130357, UBA52, TENT5B, ADARB1, AHRR, COX6C, CHRM3, CDC50B, KCNMB2, GRM5,
SKP1, ATP5MG, COXFA4, CAPS, RAB38, CCDC102B, ART5, UNC119, ITPR2, MALT1, RPL30, ANKRD36C, PRG4, HNRNPA3, ARHGEF9, SMARCA4, LBHD1, CFAP99, GGH, PNMA8C, KHDC3L, EYS, NQO1, CHMP5, PDZRN3,
ATP5MK, EGF, DUT, RPS6, THOC7, HAGHL, PPP1R21, TMEM167A, DRAM2, TUBA1B, ARHGAP11A, ARPC3, GABPA, GSTP1, NDUFAF7, PPP3CA, CFAP95, EME2, COX4I1, EIF4ENIF1, KIF18A, ARL11, AMER1, GART, AIRIM,
NUDT19, ARF5, ISCA1, BEX5, RPL5, PUS1

Decreased expression (138):
PKP1 AOC1 DNAH6 ACAN OR2A14 TMEM86A MIXL1 SDR16C5 ABHD1 SLC22A8 TMEM234 CCNB3 IL11RA ENPP1 GABRA4 LOX ZNF99 ATP13A4 CAPN11 RTKN ST8SIA4 PROC TUBA4B LMX1B ACSL5
APBB3 GPR12 EDN1 RBM6 NAGPA RORB DNMT3B NKD1 AOAH NEFH PRUNE1 CELF1 FBXW2 H2BC17 ITLN2 ADGRE5 ADAM32 MRE11 LYSMD3 IL20RB C2 TCEA2 SQSTM1 PRKRA DGKA
SLC7A5 CLCC1 RANGAP1 TRIM3 RAB24 BEST2 ASB18 ATAD3C GOLGA6L7 HS3ST3A1 SCUBE2 INIP RECQL5 AGK IMMP2L NAA50 ANKZF1 PSD4 GPA33 SLC24A4 CLPSL1 F10 CCN2 ZSCAN22 LLGL1
LRRC9 ANKRD65 CD200R1L HIF1A NIBAN1 WBP2NL PCDH9 STIL SHC1 CYGB PAPLN SFXN5 SUGP2 UBFD1 TAP2 YARS1 POLE2 CCDC97 CISD2 PIGK NLE1 HMGN4 ECD CLTRN SLCO4C1
QTRT2 SAFB2 CCND2 ZNF790 MED20 ILDR1 MAP2K5 TMEM198 SHMT1 KDM6A VMA22 MAP3K1 FZD2 FBLN5 DOCK6 FGF13 SPEG TM9SF1 INSR ZNF101 EFHC2 RNF168 SLC25A20 ARHGEF1 HEATR6
CD4 ANKAR CSKMT UBR4 KCNIP1 PRKD3 TRIM58 NOL6 TXNL4B UBN2 GJA1 NEK10 ADAMTS9
